LJP005 HEPG2 24H-NVP-BEZ235-0.12
Homo sapiens, Enrichr library LINCS L1000 Chem Pert

Set type: genes differentially expressed after treatment with a drug or compound
Resource: https://clue.io/

Up-regulated or higher (89):
LEF1 LGALS8 SOX9 AMIGO2 CXCL12 SMAD3 RSRP1 CBLB HADHA RIOK3 GABARAPL1 INPP1 TM4SF1 ATP9A CD44 GULP1 PRRC2C NNMT PGGHG PXDN POLR1D CCN1 FABP4 SQSTM1 HSPG2
LCN2 TGFBR2 F2RL1 BNIP3L LXN PDHX MTUS1 H2AC6 GPX3 NOS3 F5 NR4A2 NPC1 BBX VDAC1 ANK3 CEACAM6 DUSP6 ERBB3 CDC42BPA RB1CC1 PTX3 ABCG1 ABCC3 HSD17B11
KRT23 REXO2 SELENBP1 MBNL1 MVP GLRX CCN2 RAB11FIP2 KLF9 RAB4A CD9 KLF6 IGFBP1 MUC5B SCGB2A2 CLEC2B GCNT3 FHL2 AOX1 TBC1D4 CXCL2 ENPP1 TBC1D8 MAFF PHACTR2
RBP4 AKR1C2 WDR45 BDH1 SLC38A2 MAF XIST N4BP2L2 ITGB5 CP ABHD2 CST1 DUSP1 DAB2

Down-regulated or lower (115):
- ADI1 (acireductone dioxygenase 1)
- ASF1B (anti-silencing function 1B histone chaperone)
- ATAD2 (ATPase family AAA domain containing 2)
- AURKA (aurora kinase A)
- BIRC5 (baculoviral IAP repeat containing 5)
- BUB1 (BUB1 mitotic checkpoint serine/threonine kinase)
- CA2 (carbonic anhydrase 2)
- CBX1 (chromobox 1)
- CCNA2 (cyclin A2)
- CCNB2 (cyclin B2)
- CCNF (cyclin F)
- CD24 (CD24 molecule)
- CDC20 (cell division cycle 20)
- CDC25A (cell division cycle 25A)
- CDC25B (cell division cycle 25B)
- CDC6 (cell division cycle 6)
- CDCA4 (cell division cycle associated 4)
- CDK1 (cyclin dependent kinase 1)
- CDK2 (cyclin dependent kinase 2)
- CDKN3 (cyclin dependent kinase inhibitor 3)
- CENPA (centromere protein A)
- CENPU (centromere protein U)
- CEP55 (centrosomal protein 55)
- CHEK2 (checkpoint kinase 2)
- CKS2 (CDC28 protein kinase regulatory subunit 2)
- COL1A1 (collagen type I alpha 1 chain)
- COL1A2 (collagen type I alpha 2 chain)
- COL3A1 (collagen type III alpha 1 chain)
- CPE (carboxypeptidase E)
- CSTA (cystatin A)
- CXCL10 (C-X-C motif chemokine ligand 10)
- CYCS (cytochrome c, somatic)
- CYP1B1 (cytochrome P450 family 1 subfamily B member 1)
- DCN (decorin)
- DDIT4 (DNA damage inducible transcript 4)
- DHRS2 (dehydrogenase/reductase 2)
- DTL (denticleless E3 ubiquitin protein ligase adapter)
- EREG (epiregulin)
- ESPL1 (extra spindle pole bodies like 1, separase)
- EZH2 (enhancer of zeste 2 polycomb repressive complex 2 subunit)
- F3 (coagulation factor III, tissue factor)
- FABP7 (fatty acid binding protein 7)
- FANCG (FA complementation group G)
- FANCI (FA complementation group I)
- FEN1 (flap structure-specific endonuclease 1)
- FOXM1 (forkhead box M1)
- GALNT3 (polypeptide N-acetylgalactosaminyltransferase 3)
- GCH1 (GTP cyclohydrolase 1)
- GINS1 (GINS complex subunit 1)
- GINS2 (GINS complex subunit 2)
- H2AX (H2A.X variant histone)
- H2AZ2 (H2A.Z variant histone 2)
- HAT1 (histone acetyltransferase 1)
- HMGB2 (high mobility group box 2)
- HMMR (hyaluronan mediated motility receptor)
- HOPX (HOP homeobox)
- IDI1 (isopentenyl-diphosphate delta isomerase 1)
- IFIT1 (interferon induced protein with tetratricopeptide repeats 1)
- IGFBP7 (insulin like growth factor binding protein 7)
- KIF14 (kinesin family member 14)
- KIF15 (kinesin family member 15)
- KIF18B (kinesin family member 18B)
- KIF4A (kinesin family member 4A)
- KPNA2 (karyopherin subunit alpha 2)
- LBR (lamin B receptor)
- LIG1 (DNA ligase 1)
- LMNB1 (lamin B1)
- LSM3 (LSM3 homolog, U6 small nuclear RNA and mRNA degradation associated)
- LSM6 (LSM6 homolog, U6 small nuclear RNA and mRNA degradation associated)
- MAD2L1 (mitotic arrest deficient 2 like 1)
- MCAM (melanoma cell adhesion molecule)
- MCM10 (minichromosome maintenance 10 replication initiation factor)
- MCM4 (minichromosome maintenance complex component 4)
- MELK (maternal embryonic leucine zipper kinase)
- MKI67 (marker of proliferation Ki-67)
- MSMO1 (methylsterol monooxygenase 1)
- MYBL1 (MYB proto-oncogene like 1)
- MYCBP (MYC binding protein)
- NEIL3 (nei like DNA glycosylase 3)
- NEK2 (NIMA related kinase 2)
- NETO2 (neuropilin and tolloid like 2)
- OIP5 (Opa interacting protein 5)
- PBK (PDZ binding kinase)
- PCNA (proliferating cell nuclear antigen)
- PENK (proenkephalin)
- PHGDH (phosphoglycerate dehydrogenase)
- PLK1 (polo like kinase 1)
- POSTN (periostin)
- PRC1 (protein regulator of cytokinesis 1)
- PRKCB (protein kinase C beta)
- PSAT1 (phosphoserine aminotransferase 1)
- PTTG1 (PTTG1 regulator of sister chromatid separation, securin)
- RACGAP1 (Rac GTPase activating protein 1)
- RFC3 (replication factor C subunit 3)
- RFC4 (replication factor C subunit 4)
- RFC5 (replication factor C subunit 5)
- RMI1 (RecQ mediated genome instability 1)
- RPA1 (replication protein A1)
- RRM1 (ribonucleotide reductase catalytic subunit M1)
- RRM2 (ribonucleotide reductase regulatory subunit M2)
- SERPINE2 (serpin family E member 2)
- SKP2 (S-phase kinase associated protein 2)
- SLC1A4 (solute carrier family 1 member 4)
- STMN1 (stathmin 1)
- SUV39H1 (SUV39H1 histone lysine methyltransferase)
- TK1 (thymidine kinase 1)
- TMEM38B (transmembrane protein 38B)
- TMEM97 (transmembrane protein 97)
- TOP2A (DNA topoisomerase II alpha)
- TPX2 (TPX2 microtubule nucleation factor)
- TRIP13 (thyroid hormone receptor interactor 13)
- TSPYL5 (TSPY like 5)
- UBE2C (ubiquitin conjugating enzyme E2 C)
- UBE2S (ubiquitin conjugating enzyme E2 S)
- ZWINT (ZW10 interacting kinetochore protein)
